# MYH2

Organism: Homo sapiens
Source: Harmonizome dataset LINCS L1000 CMAP CRISPR Knockout Consensus Signatures
Set type: gene perturbation
Association: gene-gene associations by differential expression of gene A following perturbation of gene B
Measurement: gene expression by L1000 assay

myosin, heavy chain 2, skeletal muscle, adult. Myosins are actin-based motor proteins that function in the generation of mechanical force in eukaryotic cells. Muscle myosins are heterohexamers composed of 2 myosin heavy chains and 2 pairs of nonidentical myosin light chains. This gene encodes a member of the class II or conventional myosin heavy chains, and functions in skeletal muscle contraction. This gene is found in a cluster of myosin heavy chain genes on chromosome 17. A mutation in this gene results in inclusion body myopathy-3. Multiple alternatively spliced variants, encoding the same protein, have been identified. [provided by RefSeq, Sep 2009] (NCBI Entrez Gene Database, 4620)

Increased expression (248):
LTF, HSPA1A, SPR, MAGEA3, CDKN1A, ATF3, CA2, H1-2, SAT1, CRIP1, HSPB1, ENPP2, MAGEB2, H2AC6, GPX4, MLF1, S100A10, HMOX1, H2BC5, EPCAM, DDIT3, TNIP1, IFI27, MAP4K4, ATOX1,
SULT1C2, H1-0, CXCL13, REEP5, EGR1, ACP1, CD58, SDC4, KLF6, IFI6, ITM2C, NMD3, CSRP2, BAMBI, RHOB, SELL, FA2H, CLEC11A, RAB13, S100P, TIMM9, H2BC12, CGGBP1, CHAC1, BUD31,
CLDN10, EZR, CCNB1IP1, NQO1, TXN, MRPS16, MRPL18, INHBA, SOX9, EVI2A, CXCL3, SAV1, MAP1LC3B, DRC9, ACP5, RBM47, RAI14, ADM, RCAN1, FKBP11, H2AC8, PAK1, ATF4, C21orf91, PPP1R15A,
CEBPG, RPL14, SH3BP4, FOSL1, KLF4, RRAGD, H2BC9, TEX10, GSTZ1, NKX3-1, ZNF165, COL11A1, PLAAT3, DIPK1A, GADD45B, FXR1, GOLT1B, DNTT, GPI, CHIC2, SHTN1, HERPUD1, RGS10, HSPA6, ALDH7A1,
RHOC, MID1IP1, FXYD2, BANK1, ASNS, RND1, MVP, ISG20, COG2, FTH1, TRAPPC2L, GPX1, MAGEA12, GRB7, SMCO4, ATP6V1C1, ACTA2, ATP5PD, MSX1, ATG3, GM2A, CSTB, RMND1, ACOT9, MYRF,
KRT18, PHLDA2, PSMB7, SLC7A11, RALA, PEBP1, ADPRM, LYRM4, H2AC25, SARS1, ATP6V1G1, MYO1B, OSTF1, CREB3L1, CD52, AKAP8L, MCUR1, RYBP, SEPTIN11, SLC31A2, RSL1D1, DKK1, NUTF2, EIF5A, HSBP1,
FLNB, ANTXR1, GSTO1, BAALC, TSC22D1, IFT20, DR1, FTL, IFRD2, STX3, RPS14P3, TGIF1, NPC1, LGALS2, STEAP1, ABHD4, DMTF1, FABP5, ZNRD2, GLUL, ADAM28, CEMIP, TICAM1, ABHD5, SLC67A1,
HMGA1, MAT2B, CMC2, TNFRSF12A, COG7, KLK11, ZNF281, CNN2, S100A7, TUBB2A, KLHL24, SH3TC1, EIF5, SELE, H1-10, IVNS1ABP, PIAS2, USP18, ANXA3, AVPI1, SLC18A1, SLC3A2, ESRP1, SLC25A46, ELL2,
IRF1, MUC5AC, RNF141, PTGES, TSC22D3, PPA1, LAGE3, ST18, STK24, COX7A2L, IER3, DAXX, RRAGC, SPCS1, CA12, UPP1, OSER1, CKS2, NCBP2, PTBP3, IRF7, ATG101, BTG1, GNA13, PRKAA1,
TFDP2, ERCC1, PUF60, MGST3, JUNB, ITCH, DUSP14, KRT19, ATP6V1F, NFKBIA, MAGEA1, PMAIP1, CCR7, EFCAB11, XBP1, IGBP1, DNAJA1, ANXA2, TSPAN1, OGDHL, NHERF1, HSPH1, SMAGP

Decreased expression (250):
SFRP1, COL4A5, C7, TXNDC9, NCAM1, SVIL, PLN, ADGRL2, PDGFD, ID1, MATN2, SERPINA3, CREB3L2, FRZB, NAV2, MYH11, TNC, MPZL2, TGFBR3, ATP2A2, NR2F1, MEIS2, PCP4, CXCL14, RARRES1,
GOLGA8A, PLA2G2A, ADH1B, OLFM4, DPYSL3, SEMA3C, SORBS1, HNRNPA3, SLC38A1, MMP7, FABP1, PDZRN3, XIC, PPL, ADARB1, FILIP1L, DLK1, PTPRE, TARDBP, HYOU1, KANK1, GOLGA8H, DST, DES, SYBU,
SYNM, KANK2, ID4, TMEM45A, BCHE, MGP, PDLIM3, IGFBP5, DEGS1, HERC2, SLC35E2B, AKAP8, HOPX, DEFA5, CD302, TYROBP, ZBTB16, VTCN1, ADGRF5, DPYD, BLTP2, HGSNAT, ZMIZ1, COL14A1, ATP1A2,
PAFAH1B1, SPRY1, UGDH, CENPE, KRT20, CLCA1, FRY, TSPYL5, WWTR1, CP, RAB21, C1R, CBS, MT1M, ICMT, LTBP1, HS2ST1, CD93, PRKDC, PDLIM5, TGM2, ZBTB20, OBSL1, CHD7, NOTCH2NLA,
PGRMC2, IRAK1, SLC25A13, ACTG2, NSDHL, ZEB1, AOC3, NELL2, NOTCH2, PDE10A, PTGER4, NAMPT, CNTN1, CUX1, PPP2R1B, OGN, COL4A6, ALB, FGG, NR2F2, NID1, NETO2, STK10, NFIB, P3H2,
CDH2, TNNI2, DMD, EIF4G1, LAMA4, CHRDL1, HMGB3, IGF1, PDGFRA, MXRA5, ZNF512B, GPC3, HS3ST3A1, LAPTM4B, DEFA6, S100A8, SRGN, RERE, SMC1A, SPRY2, PLXNA1, HPGD, TRIO, HMGCS1, VCL,
SUB1, AQP3, LYN, SEC23A, SMTN, NPTX1, UCHL1, PLAT, PHACTR2, ITGA8, LPCAT1, YTHDC2, TMEM131, FAM3C, TENT4A, ARID4A, EFEMP1, ABCC10, PXDN, ZCCHC24, ZZEF1, GUSB, CLIC5, ACTC1, LYVE1,
PLTP, SNX1, NES, SLC16A2, CBR4, ALOX5, DCHS1, ABCA8, CAND2, LDOC1, FBN2, NBPF10, SEC24D, AMPD1, LRRC17, PCSK1, SETBP1, RTF1, TMEM158, ARHGDIB, SCG5, NRN1, SLC26A2, TNNC1, LDB3,
WT1, CYP4B1, SACS, FHL1, GAS1, LGR5, LOC283683, EFNA5, TTN, KIF11, PYGL, PRELP, PDLIM7, NDNF, ANK2, APLP2, COL1A2, SDC3, LMNB2, APOB, MACF1, CD163, HAUS2, LMOD1, FGB,
ACADVL, TMEM41B, MYBL1, XYLT1, MICAL2, F2R, DIXDC1, NOVA1, PTGIS, ADORA2B, PALMD, ADAM9, CKM, GPM6A, SEMA5A, RECK, GLS, SLIT2, EPN2, PRKAR1A, FLNC, EPB41L3, LIMCH1, ZFPM2, PBX3

Link: https://ncbi.nlm.nih.gov/gene/4620
